Organism: Mus musculus
Source: Enrichr library Drug Perturbations from GEO 2014
Set type: genes differentially expressed after treatment with a drug or compound
Resource: http://www.ncbi.nlm.nih.gov/geo/

Up-regulated or higher (85):
- 1200016E24RIK
- Acta2 (actin alpha 2, smooth muscle, aorta)
- Actb (actin, beta)
- Atp1b1 (ATPase, Na+/K+ transporting, beta 1 polypeptide)
- B2m (beta-2 microglobulin)
- Bgn (biglycan)
- Clcn5 (chloride channel, voltage-sensitive 5)
- Col4a2 (collagen, type IV, alpha 2)
- Col5a2 (collagen, type V, alpha 2)
- Cox5b (cytochrome c oxidase subunit 5B)
- Cox6b1 (cytochrome c oxidase, subunit 6B1)
- Ctla2a (cytotoxic T lymphocyte-associated protein 2 alpha)
- Ctsl (cathepsin L)
- Cxcl12 (C-X-C motif chemokine ligand 12)
- Dcn (decorin)
- E430024C06RIK
- Eef1a1 (eukaryotic translation elongation factor 1 alpha 1)
- Lbp (lipopolysaccharide binding protein)
- Fbln2 (fibulin 2)
- Fth1 (ferritin heavy polypeptide 1)
- Gm4076 (predicted gene 4076)
- Gm5526 (predicted pseudogene 5526)
- Gm8894 (predicted gene 8894)
- Hmga2 (high mobility group AT-hook 2)
- Hmgn1 (high mobility group nucleosomal binding domain 1)
- Hnrnpab (heterogeneous nuclear ribonucleoprotein A/B)
- Ifi30 (interferon gamma inducible protein 30)
- Ifitm2 (interferon induced transmembrane protein 2)
- Igfbp2 (insulin-like growth factor binding protein 2)
- Igfbp7 (insulin-like growth factor binding protein 7)
- Kxd1 (KxDL motif containing 1)
- Lcn2 (lipocalin 2)
- Lgals1 (lectin, galactose binding, soluble 1)
- Lmcd1 (LIM and cysteine-rich domains 1)
- LOC100044627
- Lox (lysyl oxidase)
- Lyz1 (lysozyme 1)
- Mmp14 (matrix metallopeptidase 14 (membrane-inserted))
- Mmp2 (matrix metallopeptidase 2)
- Morf4l1 (mortality factor 4 like 1)
- Mt1 (metallothionein 1)
- Mt2 (metallothionein 2)
- Mtmr11 (myotubularin related protein 11)
- Ncoa4 (nuclear receptor coactivator 4)
- Npc2 (NPC intracellular cholesterol transporter 2)
- Pcolce (procollagen C-endopeptidase enhancer protein)
- Peg3 (paternally expressed 3)
- Postn (periostin, osteoblast specific factor)
- Prdx1 (peroxiredoxin 1)
- Prnp (prion protein)
- Ptn (pleiotrophin)
- Pmp22 (peripheral myelin protein 22)
- Ran (RAN, member RAS oncogene family)
- Rbp1 (retinol binding protein 1, cellular)
- Rhoq (ras homolog family member Q)
- Rpl10 (ribosomal protein L10)
- Rpl10a (ribosomal protein L10A)
- Rpl11 (ribosomal protein L11)
- Rpl17-ps9 (ribosomal protein L17, pseudogene 9)
- Rpl23 (ribosomal protein L23)
- Rplp2 (ribosomal protein lateral stalk subunit P2)
- Rps13 (ribosomal protein S13)
- Rps17 (ribosomal protein S17)
- Rps18 (ribosomal protein S18)
- Rps18-ps6 (ribosomal protein S18, pseudogene 6)
- Rps2 (ribosomal protein S2)
- Rps20 (ribosomal protein S20)
- Rps23 (ribosomal protein S23)
- Rps24 (ribosomal protein S24)
- Rps26 (ribosomal protein S26)
- Rps29 (ribosomal protein S29)
- Rps8 (ribosomal protein S8)
- Saa3 (serum amyloid A 3)
- Selenop (selenoprotein P)
- Sparc (secreted acidic cysteine rich glycoprotein)
- Tceal9 (transcription elongation factor A like 9)
- Timp2 (tissue inhibitor of metalloproteinase 2)
- Tmem176b (transmembrane protein 176B)
- Tmsb4x (thymosin, beta 4, X chromosome)
- Tpm1 (tropomyosin 1, alpha)
- Tpt1-ps3 (tumor protein, translationally-controlled, pseudogene 3)
- Tsc22d1 (TSC22 domain family, member 1)
- Tuba1b (tubulin, alpha 1B)
- Ubb (ubiquitin B)
- Ubb-ps (ubiquitin B, pseudogene)

Down-regulated or lower (43):
Bc1 Eno1b Iqgap1 Tpi1 Thbs2 Col6a3 Col5a1 Qsox1 Rps6 Gapdh Fbn1 Pkm Rpl36 Ogn Aldoa Bnip3 Palld Plod2 Htra1 Pgk1 Hspa4 Sprr1a Anxa2 Rpl13 Tgfbr2
Cyp7b1 Gja1 Rpl12 Rpsa Ldha Enpp2 Mif Tmed2 Fzd2 Lpl Gdf10 Col6a2 Elovl5 Fam162a Rasl11b Rps10 Lxn Col6a1

Set: estradiol mus musculus gpl339 gse16854 chdir
Study: GSE16854
